Organism: Homo sapiens
Source: Enrichr library LINCS L1000 Chem Pert Consensus Sigs
Set type: genes differentially expressed after treatment with a drug or compound
Resource: https://maayanlab.cloud/sigcom-lincs/#/Download

Up-regulated or higher (246):
NUSAP1, PIGP, PHGDH, NRN1, SPRY2, NQO2, PLVAP, DNTT, HSDL2, STEAP1, NETO2, TMEM204, ARHGEF10, DYNC2H1, ABCC5, JADE2, ADO, CEMIP, PLCB1, PTGS2, POMZP3, MMD, AMPH, LAMA4, CBS,
COL3A1, SV2A, FOSL1, NOTCH3, GRK5, KIF18B, MTHFD2, LRRC49, LAMP5, GPSM2, PSAT1, COL6A2, WIPF1, DDAH2, ADH5, HOPX, C2CD2, TIMM9, ZNF423, HBB, SLC7A11, LGALS1, CIT, LOXL2, SDC1,
ITGA4, FHIT, RAB15, CDC25B, ZEB1, EGR2, IDH2, NRGN, CHRNA3, SPARC, PRKCA, PRIM1, PF4, PIGK, PCK2, CTSK, GALNT6, STON1, FZD10, ADGRG2, SEMA5A, SPARCL1, ITGA6, CD300A, TCF7,
GAS7, RGS10, RMI1, NPTX2, COL5A2, MFAP3L, MXRA5, HYOU1, SORL1, DAXX, MTHFD1, EPHB2, CISH, IL13RA2, SYT1, IGFBP5, PLIN2, CHAC1, FGFR1, AEBP1, ASRGL1, PHF20, EMX2, UCHL1, NDE1,
HOXB7, FSCN1, NOTCH1, DTL, CENPF, RPL39L, ASPM, ADM, GYPC, CDKN3, BEX3, LST1, MNAT1, FAR2, PLN, TGFB1I1, LYZ, SPON2, GALC, DCHS1, TSPAN7, KYAT3, PLAC8, APOLD1, ZFP36L1,
FBXO21, FOXM1, A2M, ACTA2, CHN2, CEP68, ALDH1A2, SPRY4, CD99, ACTG2, CD93, ANPEP, TPM2, RPS6KA2, RGS5, ZNF32, HNRNPL, HILPDA, CCNF, PRKCQ, DNAJA3, STT3A, LSM5, TMEM158, GREM1,
SERINC5, XPOT, RBP1, MGLL, DEFA5, TNFSF4, LYPD1, CBR3, POLR2I, MDK, ALDH1A3, ENPEP, PHLDA1, TUBB2B, AKR1C3, FXYD5, COL6A3, CENPU, GDF15, NID1, CHMP4A, PEX11A, RNF144A, MDFIC, ITM2C,
ID1, SCUBE2, RAD54B, MEIS2, ARG2, LEF1, NCAPD3, CLIP2, PCP4, MZT2A, SERPINB9, EIF4EBP1, CEACAM5, PPP3CA, HELLS, TGFBI, NELL2, ANGPTL2, NID2, GPX2, TIMP1, CASP2, THYN1, MKI67, BRCA1,
NT5E, ST3GAL5, AKAP12, PBLD, PPARG, PPP2R3C, KIF15, TSPYL5, IFITM1, MME, SLC47A1, DDIT3, VWF, PLEKHA5, CEP57, FRZB, MRPL57, KRCC1, FABP4, ECM1, DIP2C, ANXA6, NRP1, CD200, IL1R1,
SRGN, IGFBP2, ID4, LPAR1, MX1, STK10, STC2, ZBTB20, TFPI2, EPS8, ALOX5, IFI6, TOP2A, COL1A2, GPA33, PMS1, KIF5C, CRYBG1, ECT2, PTGIS, EIF5A

Down-regulated or lower (248):
AIM2, CCL19, SERPINA1, TNFRSF11B, GRAMD2B, AK4, SGCE, GASK1B, KRT17, ANOS1, TF, TTR, CD40, TOB1, FOXC1, TUFT1, SERPING1, FAM3C, MT1X, CFB, SESN1, PI3, GABRP, VTCN1, CCL20,
SFTPB, CXCL13, COL4A5, PMP22, CHPT1, NFATC3, YRDC, MAGEA12, LGR4, TPD52, CSF1, FTH1, LTF, ESRP2, TPCN1, TMEM14A, PSMD10, FGL1, PSMD2, SSBP2, MYB, SLIT2, PLK2, GLS, SLC39A8,
AAMDC, IL6, TMT1A, MTCH1, MAGEA3, TNFSF10, PODXL, CD59, NDFIP1, GAS6, GPER1, LYN, SQLE, CCL8, UBE2G2, TIMM22, MAGEA1, CGA, POSTN, RUNX1T1, SPINK1, VTN, GLUL, IRX5, GOLGA8A,
TNC, GCNT1, HSPA1A, SRSF5, SCGB1D2, GLA, LIMCH1, CYB5R1, KRT18, MAP7, RHOB, ALOX5AP, CYP51A1, PHLDA2, ANKRD1, INSM1, HP, RPS5, PEG10, GGT1, GBP1, LAP3, RCHY1, EPHA3, KRT19,
MRPS30, APOA2, APOC2, GPX3, CAPN1, MAFB, SAA4, CTSZ, GBP2, AHSG, SLC1A3, MET, PLEKHJ1, COBL, NSDHL, LSS, ITIH2, SCPEP1, PLA2G15, FASTKD5, PLAAT4, CITED2, PPFIA1, RBM47, C4BPB,
RBP4, CASD1, C1QA, NXN, MSMO1, GDE1, CXCL11, FADS3, TIAM1, KRT15, ZBED2, VAMP8, RTL8C, CLNS1A, EXT1, SDC4, TSLIG3A, IL18, SLC2A3, KYNU, S100A2, ORM1, PERP, E2F2, RSRP1,
STC1, DEPTOR, HSPB8, LAPTM4A, FGB, CP, CRYAB, HIPK3, MICA, EFHD1, CRK, C3, VNN1, CLIC3, RAB11FIP1, ADRB2, ELL2, EDIL3, NEU1, SORBS2, AFP, SLC39A6, DYNC1LI2, PDZK1, CDA,
APOA1, CAVIN1, REEP5, ATP2B1, INSIG1, JMJD6, IKBKE, ODC1, KRT8, CTSC, KCTD12, GDPD5, MAGEA6, ROR1, CDKN2A, NPC2, CD70, ACKR3, EPS8L2, TSPAN4, IDI1, KRT14, MAPK13, DSP, SSX1,
OAT, ENAH, ALB, LGALS3BP, HMGCS1, TLR4, DCK, TDG, TFF1, CLIC4, CCN2, EDNRB, RARRES2, BACE2, IL32, MFSD1, ITGB1BP1, TGM2, TMEM9B, SIK1, MS4A4A, CLU, KRT7, SLPI, TSPAN13,
STK26, APOC3, AMBP, LUM, SCGB2A2, MAMLD1, DHCR24, MEIS1, CREG1, SOSTDC1, CXCL10, YIPF5, LDOC1, CXCL9, APOH, TM4SF1, VSIG4, SELENOP, C1QB, PUF60, TAX1BP3, SLC27A2, EFNA1

Gene list: Emodin
